PPIA
Homo sapiens, Harmonizome dataset CM4AI KOLF21J CRISPRi Gene Perturbation Atlas

peptidylprolyl isomerase A (cyclophilin A). This gene encodes a member of the peptidyl-prolyl cis-trans isomerase (PPIase) family. PPIases catalyze the cis-trans isomerization of proline imidic peptide bonds in oligopeptides and accelerate the folding of proteins. The encoded protein is a cyclosporin binding-protein and may play a role in cyclosporin A-mediated immunosuppression. The protein can also interact with several HIV proteins, including p55 gag, Vpr, and capsid protein, and has been shown to be necessary for the formation of infectious HIV virions. Multiple pseudogenes that map to different chromosomes have been reported. [provided by RefSeq, Jul 2008] (NCBI Entrez Gene Database, 5478)

Set type: gene perturbation
Association: gene-gene perturbation associations by differential expression of gene A following perturbation of gene B
Measurement: gene expression by RNA-seq

Increased expression (219):
SMYD1, ABCC2, SLC2A2, AOC3, ADAM7, FOLR1, IL16, LPA, VCX3A, FRG2C, MYF6, S100B, TBX20, CLIP4, CHRNA6, ZAR1, CRH, LRRC10B, MANSC4, MBOAT4, DMRTC1B, C20orf204, EMP1, TM4SF19, PIGZ,
FOXL1, PLVAP, SIGLEC5, COL19A1, SLC22A16, SHCBP1L, TSGA10IP, MTNR1B, LOC390937, TLX2, OR2B6, SLC22A11, ASB18, OLAH, FAM90A26, SCN2B, HEATR9, SLC35G5, GLYAT, CCL5, PDE7B, GJB1, CSTL1, PI16, SLC6A7,
ALB, CST11, SLC10A5, SELPLG, NYAP2, NAPSA, APOA2, SLC16A6, KCNJ9, SIM2, CATSPERH, ROPN1L, CLDN16, CAPN9, PNLIPRP3, MYH6, CXCL13, ACER1, HTRA4, ATP2B3, MCHR2, OTOA, SPMAP2L, SPATA31H1, FAM240C,
CPNE8-AS1, SMIM43, OR52P1, MINDY4B, H2BW2, VEGFD, TAF9B, PROZ, ASB5, GTSF1, CLDN22, SLC12A3, OR2L5, LOC122539214, KLRF1, TPTE, BHLHA9, NHLRC1, SAMD15, ASZ1, WNT16, RAB36, OR52E5, SPATA22, IMPG1,
KL, CSAG3, PRG3, MOV10L1, IL5, ARL17A, FAM25G, CCDC154, FNDC9, AKR1B15, RSAD2, C18orf63, LRTM2, CXCR4, CDHR4, NPPA, MORC1, TBC1D28, ABHD1, ECM1, FOSB, ZMYND15, GNG8, SMIM22, KLHL27,
FAM163A, SLC6A17, SPATA3, QRFP, LRRC25, LGALS12, KRTAP10-1, MYADML2, TSPAN16, CASQ2, GOLGA8T, NCR3, B4GALNT2, TREH, PAGE4, ART4, ENTPD3, ISL2, COMP, DHH, THBD, LY6G6C, TECRL, MAEL, DBH,
ITIH2, GAD2, KRT72, PTGS2, PTGS1, ACOT12, ATOH1, OR6B1, IRX4, CFI, LGALS2, MYL5, DEFB134, GLT6D1, CD80, MS4A15, DNAH8, UBA7, USP51, PEBP4, CLCN1, TYK2, TRAPPC9, BRI3BP, PCTP,
DRAP1, WDR86, MED8, RBL2, LDLR, KLHL5, PRPF40B, ARHGEF18, NEDD8, ALDH1A3, MCM3, ID1, MAL2, POU6F2, SCART1, ZNF804B, EFR3A, RB1, WIPF3, SPATA17, XRCC2, TM2D1, SRSF11, ASCC3, NRXN1,
CARMIL1, RGS3, PTX3, NOMO1, CXorf38, RHOXF2, MTHFR, BPNT1, STON1, BDNF, NRBF2, METTL15, COBL, ZNF319, ICAM4, MINAR1, NACAD, PABPC1L2A, TMOD4

Decreased expression (95):
- FBP2 (fructose-bisphosphatase 2)
- CACNA1F (calcium voltage-gated channel subunit alpha1 F)
- PPIA (peptidylprolyl isomerase A)
- MEI1 (meiotic double-stranded break formation protein 1)
- EFCAB5 (EF-hand calcium binding domain 5)
- MAMDC4 (MAM domain containing 4)
- TNR (tenascin R)
- ATP1A4 (ATPase Na+/K+ transporting subunit alpha 4)
- ACSM1 (acyl-CoA synthetase medium chain family member 1)
- PRRX1 (paired related homeobox 1)
- XCL1 (X-C motif chemokine ligand 1)
- KLHL35 (kelch like family member 35)
- PTGER4 (prostaglandin E receptor 4)
- RNF149 (ring finger protein 149)
- RGPD3 (RANBP2 like and GRIP domain containing 3)
- SLC22A8 (solute carrier family 22 member 8)
- S100A14 (S100 calcium binding protein A14)
- LGALS7B (galectin 7B)
- CRYZL2P-SEC16B (CRYZL2P-SEC16B readthrough)
- CISD2 (CDGSH iron sulfur domain 2)
- DNAI2 (dynein axonemal intermediate chain 2)
- ALDOB (aldolase, fructose-bisphosphate B)
- NFKBID (NFKB inhibitor delta)
- TF (transferrin)
- KLHL33 (kelch like family member 33)
- TMEM229A (transmembrane protein 229A)
- EPHB3 (EPH receptor B3)
- RASSF10 (Ras association domain family member 10)
- ENTPD8 (ectonucleoside triphosphate diphosphohydrolase 8)
- GABRR3 (gamma-aminobutyric acid type A receptor subunit rho3)
- OSR2 (odd-skipped related transciption factor 2)
- RUNX3 (RUNX family transcription factor 3)
- PMP22 (peripheral myelin protein 22)
- ZNF699 (zinc finger protein 699)
- STEAP1 (STEAP family member 1)
- RPH3A (rabphilin 3A)
- CRTAC1 (cartilage acidic protein 1)
- TRAPPC2B (trafficking protein particle complex subunit 2B)
- FCHO1 (FCH and mu domain containing endocytic adaptor 1)
- RNF141 (ring finger protein 141)
- CRISPLD1 (cysteine rich secretory protein LCCL domain containing 1)
- ZBTB38 (zinc finger and BTB domain containing 38)
- CDADC1 (cytidine and dCMP deaminase domain containing 1)
- KCNMB4 (potassium calcium-activated channel subfamily M regulatory beta subunit 4)
- LEMD3 (LEM domain containing 3)
- DNAJB9 (DnaJ heat shock protein family (Hsp40) member B9)
- PAK4 (p21 (RAC1) activated kinase 4)
- FBXL6 (F-box and leucine rich repeat protein 6)
- ZFAND6 (zinc finger AN1-type containing 6)
- PLA2G10 (phospholipase A2 group X)
- ZNF843 (zinc finger protein 843)
- FAM178B (family with sequence similarity 178 member B)
- PROKR2 (prokineticin receptor 2)
- QRFPR (pyroglutamylated RFamide peptide receptor)
- TMEM240 (transmembrane protein 240)
- MGAT5 (alpha-1,6-mannosylglycoprotein 6-beta-N-acetylglucosaminyltransferase)
- BZW2 (basic leucine zipper and W2 domains 2)
- H2AC21 (H2A clustered histone 21)
- CMTM3 (CKLF like MARVEL transmembrane domain containing 3)
- NBPF10 (NBPF member 10)
- RAMP1 (receptor activity modifying protein 1)
- PDGFRA (platelet derived growth factor receptor alpha)
- MMD2 (monocyte to macrophage differentiation associated 2)
- C16orf54 (chromosome 16 open reading frame 54)
- PEX12 (peroxisomal biogenesis factor 12)
- SCAMP5 (secretory carrier membrane protein 5)
- ADAMTS16 (ADAM metallopeptidase with thrombospondin type 1 motif 16)
- SHF (Src homology 2 domain containing F)
- ANO4 (anoctamin 4)
- DYRK2 (dual specificity tyrosine phosphorylation regulated kinase 2)
- SCHIP1 (schwannomin interacting protein 1)
- ZCCHC3 (zinc finger CCHC-type containing 3)
- SLC71A2 (solute carrier family 71 member 2)
- LMO1 (LIM domain only 1)
- TSPO (translocator protein)
- ZRANB2 (zinc finger RANBP2-type containing 2)
- PELI2 (pellino E3 ubiquitin protein ligase family member 2)
- SLC8A2 (solute carrier family 8 member A2)
- KLHDC4 (kelch domain containing 4)
- SLC25A44 (solute carrier family 25 member 44)
- PHF2 (PHD finger protein 2)
- MRPS15 (mitochondrial ribosomal protein S15)
- PFDN6 (prefoldin subunit 6)
- MTA3 (metastasis associated 1 family member 3)
- LTAP1 (lipid transport auxiliary protein 1)
- MSRB1 (methionine sulfoxide reductase B1)
- ATXN7L2 (ataxin 7 like 2)
- TNFAIP3 (TNF alpha induced protein 3)
- CCDC78 (coiled-coil domain containing 78)
- MSN (moesin)
- RNF135 (ring finger protein 135)
- SLC19A1 (solute carrier family 19 member 1)
- LAMA2 (laminin subunit alpha 2)
- DPP7 (dipeptidyl peptidase 7)
- PDPR (pyruvate dehydrogenase phosphatase regulatory subunit)
